Set: CPC007 HT29 24H-fu jmbii113b-10.0
Species: Homo sapiens
Database: Enrichr library LINCS L1000 Chem Pert
Set type: genes differentially expressed after treatment with a drug or compound
Resource: https://clue.io/

Up-regulated or higher (42):
- BNIP3 (BCL2 interacting protein 3)
- KBTBD11 (kelch repeat and BTB domain containing 11)
- IL22RA1 (interleukin 22 receptor subunit alpha 1)
- GJB3 (gap junction protein beta 3)
- BAHCC1 (BAH domain and coiled-coil containing 1)
- IGHMBP2 (immunoglobulin mu DNA binding protein 2)
- DPT (dermatopontin)
- KIF22 (kinesin family member 22)
- LAMA2 (laminin subunit alpha 2)
- ETV5 (ETS variant transcription factor 5)
- PTPRC (protein tyrosine phosphatase receptor type C)
- CYP51A1 (cytochrome P450 family 51 subfamily A member 1)
- ADCK2 (aarF domain containing kinase 2)
- ARHGAP33 (Rho GTPase activating protein 33)
- FOXJ3 (forkhead box J3)
- DTX2 (deltex E3 ubiquitin ligase 2)
- ZNF10 (zinc finger protein 10)
- APBB2 (amyloid beta precursor protein binding family B member 2)
- GNG5 (G protein subunit gamma 5)
- AKAP13 (A-kinase anchoring protein 13)
- ACSF2 (acyl-CoA synthetase family member 2)
- FSD1 (fibronectin type III and SPRY domain containing 1)
- ARHGAP28 (Rho GTPase activating protein 28)
- PPARG (peroxisome proliferator activated receptor gamma)
- IGFBP6 (insulin like growth factor binding protein 6)
- RGS9 (regulator of G protein signaling 9)
- SEC22B (SEC22 homolog B, vesicle trafficking protein)
- IL17RC (interleukin 17 receptor C)
- NCAPD2 (non-SMC condensin I complex subunit D2)
- TGM2 (transglutaminase 2)
- APOE (apolipoprotein E)
- NUFIP1 (nuclear FMR1 interacting protein 1)
- HES1 (hes family bHLH transcription factor 1)
- SEC63 (SEC63 protein translocation regulator)
- BCL7A (BAF chromatin remodeling complex subunit BCL7A)
- KRT31 (keratin 31)
- FCGR2C (Fc gamma receptor IIc (gene/pseudogene))
- BRD3OS (BRD3 opposite strand)
- NOAZFP (nucleolar atypical zinc finger)
- HBB (hemoglobin subunit beta)
- DRP2 (dystrophin related protein 2)
- PRDM16 (PR/SET domain 16)

Down-regulated or lower (36):
- ABCE1 (ATP binding cassette subfamily E member 1)
- AKR1C1 (aldo-keto reductase family 1 member C1)
- AOPEP (aminopeptidase O (putative))
- AP1S1 (adaptor related protein complex 1 subunit sigma 1)
- APEH (acylaminoacyl-peptide hydrolase)
- ARL4C (ARF like GTPase 4C)
- ASGR1 (asialoglycoprotein receptor 1)
- ASMT (acetylserotonin O-methyltransferase)
- ATP5MG (ATP synthase membrane subunit g)
- ATXN7L1 (ataxin 7 like 1)
- B3GALT2 (beta-1,3-galactosyltransferase 2)
- B4GALT4 (beta-1,4-galactosyltransferase 4)
- CARHSP1 (calcium regulated heat stable protein 1)
- CBLB (Cbl proto-oncogene B)
- CD80 (CD80 molecule)
- CHERP (calcium homeostasis endoplasmic reticulum protein)
- CINP (cyclin dependent kinase 2 interacting protein)
- CNOT3 (CCR4-NOT transcription complex subunit 3)
- CNOT8 (CCR4-NOT transcription complex subunit 8)
- COMT (catechol-O-methyltransferase)
- CPNE3 (copine 3)
- CRHR2 (corticotropin releasing hormone receptor 2)
- DPF2 (double PHD fingers 2)
- EPAS1 (endothelial PAS domain protein 1)
- EXT1 (exostosin glycosyltransferase 1)
- FAM234B (family with sequence similarity 234 member B)
- GNL3L (G protein nucleolar 3 like)
- IFI44L (interferon induced protein 44 like)
- KNL1 (kinetochore scaffold 1)
- MAP4K5 (mitogen-activated protein kinase kinase kinase kinase 5)
- NVL (nuclear VCP like)
- PNOC (prepronociceptin)
- ZNF783 (zinc finger protein 783)
- ZNF79 (zinc finger protein 79)
- ZNHIT2 (zinc finger HIT-type containing 2)
- ZNHIT6 (zinc finger HIT-type containing 6)
